# BRD-K57080016_selumetinib_HME1_3_h_3.33_um

Organism: Homo sapiens
Source: Harmonizome dataset LINCS L1000 CMAP Signatures of Differentially Expressed Genes for Small Molecules
Set type: small molecule perturbation
Association: gene-small molecule associations by differential expression of gene following small molecule perturbation
Measurement: gene expression by L1000 assay

Increased expression (34):
MAGEA3 CFB MGP ABHD4 CRYAB DEPTOR NFIL3 ID2 VAV3 CDKN1B PDCD4 BMP4 EFR3A SULF1 PRDX2 F13A1 RBBP7 CBS RFX5 TLE1 NUPR1 KRT15 1060P11.3 TMT1A MAFB
ALDH1A1 PIK3R1 TOB1 LUM GPNMB CXCL14 TSC22D3 ADD3 NIBAN1

Decreased expression (58):
- AGR2 (anterior gradient 2, protein disulphide isomerase family member)
- ARHGEF2 (Rho/Rac guanine nucleotide exchange factor 2)
- ARL4C (ARF like GTPase 4C)
- BASP1 (brain abundant membrane attached signal protein 1)
- BEX1 (brain expressed X-linked 1)
- CBLB (Cbl proto-oncogene B)
- CD40 (CD40 molecule)
- COQ8A (coenzyme Q8A)
- COTL1 (coactosin like F-actin binding protein 1)
- DUSP4 (dual specificity phosphatase 4)
- DUSP5 (dual specificity phosphatase 5)
- DUSP6 (dual specificity phosphatase 6)
- EDNRB (endothelin receptor type B)
- EGR1 (early growth response 1)
- EGR3 (early growth response 3)
- ENC1 (ectodermal-neural cortex 1)
- FJX1 (four-jointed box kinase 1)
- FKBP1A (FKBP prolyl isomerase 1A)
- FOSL1 (FOS like 1, AP-1 transcription factor subunit)
- HLA-DQA1 (major histocompatibility complex, class II, DQ alpha 1)
- HLA-DQB1 (major histocompatibility complex, class II, DQ beta 1)
- HMGA1 (high mobility group AT-hook 1)
- HMGA2 (high mobility group AT-hook 2)
- HPCAL1 (hippocalcin like 1)
- ICAM1 (intercellular adhesion molecule 1)
- IL1B (interleukin 1 beta)
- INHBB (inhibin subunit beta B)
- KLK5 (kallikrein related peptidase 5)
- KLK7 (kallikrein related peptidase 7)
- LAMC2 (laminin subunit gamma 2)
- LPXN (leupaxin)
- MAFF (MAF bZIP transcription factor F)
- MGLL (monoglyceride lipase)
- MLPH (melanophilin)
- MSMB (microseminoprotein beta)
- MYC (MYC proto-oncogene, bHLH transcription factor)
- PHLDA1 (pleckstrin homology like domain family A member 1)
- PHLDA2 (pleckstrin homology like domain family A member 2)
- PLAT (plasminogen activator, tissue type)
- PRSS2 (serine protease 2)
- PTGS2 (prostaglandin-endoperoxide synthase 2)
- RGS10 (regulator of G protein signaling 10)
- SEL1L3 (SEL1L family member 3)
- SEPTIN9 (septin 9)
- SLC6A14 (solute carrier family 6 member 14)
- SNAP25 (synaptosome associated protein 25)
- SPON1 (spondin 1)
- SPRED2 (sprouty related EVH1 domain containing 2)
- SPRY1 (sprouty RTK signaling antagonist 1)
- SPRY4 (sprouty RTK signaling antagonist 4)
- STC1 (stanniocalcin 1)
- SULT1C2 (sulfotransferase family 1C member 2)
- TACSTD2 (tumor associated calcium signal transducer 2)
- TARP (TCR gamma alternate reading frame protein)
- TFF1 (trefoil factor 1)
- TFPI2 (tissue factor pathway inhibitor 2)
- TM4SF1 (transmembrane 4 L six family member 1)
- TRIB2 (tribbles pseudokinase 2)
